Organism: Homo sapiens
Source: Enrichr library LINCS L1000 Chem Pert
Set type: genes differentially expressed after treatment with a drug or compound
Resource: https://clue.io/

Up-regulated or higher (90):
PGGT1B, NR0B2, DAPK1, ZXDB, MAPKBP1, CYTH1, INF2, GCLC, TAF1A, ZSCAN2, TRIM13, ZSCAN5A, AAGAB, TIPARP, ACO2, PTPRC, IGHM, SMNDC1, REEP4, NCR1, TBC1D1, PCM1, ARHGAP12, HNRNPD, LGMN,
APBA1, CHAC1, ZNF493, PRDX1, ADRA2B, ZNF335, NR0B1, NPAS2, ATG3, COPS7B, RELB, CCDC59, NPRL3, RPA1, BCAP29, BTBD2, POLR2I, MYCBP2, PPP2R5D, ZSWIM1, YME1L1, CACNB1, PGAM1, OR7A5, COPS8,
DDR1, CYP51A1, MAPK1IP1L, ATP6V0C, LGI1, PRCP, SMYD3, NPEPL1, ZWILCH, ZNF768, ERG, SRCAP, CYP2W1, CERK, INTS9, APOOL, ARFIP1, HUNK, CUL5, RREB1, DYNLT3, ACAA2, CYP1A2, LAP3, ABCD3,
ZSCAN18, RAD50, RNF34, BTF3P11, HEMK1, ITGA4, AFF1, COX7A2, ZWINT, PIN1P1, C11orf71, INVS, ATP6V0A1, ARHGEF18, PRUNE1

Down-regulated or lower (31):
- ARHGAP33 (Rho GTPase activating protein 33)
- ARL3 (ARF like GTPase 3)
- ATXN7L1 (ataxin 7 like 1)
- BAZ2A (bromodomain adjacent to zinc finger domain 2A)
- CALR (calreticulin)
- CARMIL1 (capping protein regulator and myosin 1 linker 1)
- CASP10 (caspase 10)
- CEP72 (centrosomal protein 72)
- CLDN7 (claudin 7)
- CPS1 (carbamoyl-phosphate synthase 1)
- CREBBP (CREB binding lysine acetyltransferase)
- DCAF8 (DDB1 and CUL4 associated factor 8)
- DNAH17 (dynein axonemal heavy chain 17)
- EPHB1 (EPH receptor B1)
- FOXG1 (forkhead box G1)
- GNA11 (G protein subunit alpha 11)
- GNPDA1 (glucosamine-6-phosphate deaminase 1)
- HDLBP (high density lipoprotein binding protein)
- HMGA2 (high mobility group AT-hook 2)
- HOMER2 (homer scaffold protein 2)
- HSD17B12 (hydroxysteroid 17-beta dehydrogenase 12)
- HSP90AA1 (heat shock protein 90 alpha family class A member 1)
- KIF14 (kinesin family member 14)
- LHX1 (LIM homeobox 1)
- NOP14-AS1 (NOP14 antisense RNA 1)
- PIN1 (peptidylprolyl cis/trans isomerase, NIMA-interacting 1)
- QTGAL (queuosine-tRNA galactosyltransferase)
- RADX (RPA1 related single stranded DNA binding protein, X-linked)
- RBMS1 (RNA binding motif single stranded interacting protein 1)
- SPR (sepiapterin reductase)
- TATDN2 (TatD DNase domain containing 2)

Gene set: CPC004 HCC515 6H-dienestrol-10.0
